Organism: Homo sapiens
Source: Enrichr library LINCS L1000 Chem Pert
Set type: genes differentially expressed after treatment with a drug or compound
Resource: https://clue.io/

Up-regulated or higher (9):
GNAS, MGP, ZNF91, CAB39, ME1, TSPAN8, LXN, NPDC1, UGT2B28

Down-regulated or lower (10):
ALB CDH3 FOS GATA3 GJA1 GPM6B ITPR1 SYT1 TWIST1 ZNF395

Set: LJP008 A549 24H-GSK-J1-0.04
